Gene list: BRD-K88510285_B675700.cdx_SKMEL28_6.0_h_0.04_um
Species: Homo sapiens
Database: Harmonizome dataset LINCS L1000 CMAP Signatures of Differentially Expressed Genes for Small Molecules
Set type: small molecule perturbation
Association: gene-small molecule associations by differential expression of gene following small molecule perturbation
Measurement: gene expression by L1000 assay

Increased expression (67):
1060P11.3, ACKR3, AKR1C1, AKR1C2, AKR1C3, ARHGAP29, ASNS, ASS1, ATF3, BAG3, BMP4, CA2, CADM1, CD24, CDC50B, CHORDC1, CHST15, CLEC3B, CLIC4, CPE, CPT1A, CSRP1, DDIT4, DPYSL2, DUSP1,
FBXO21, FGFR2, FHL1, FOS, GAS6, HBB, HERPUD1, HLA-DQA1, HMGCS1, HMOX1, HSPA1A, HSPA6, HSPB8, HSPH1, HTATIP2, IL1R1, INA, ITM2C, KLF4, MAN1A1, MAP7, ME1, MFAP5, MIR22HG, MT1M,
MTHFD2, NDNF, NUPR1, PEG3, PMAIP1, PTGIS, RTN2, SEC63, SFTPC, SLC30A1, SLC7A11, TARS1, TCF7L2, TMEM41B, TNFRSF21, TUFT1, XIST

Decreased expression (66):
- ACSL1 (acyl-CoA synthetase long chain family member 1)
- AKAP12 (A-kinase anchoring protein 12)
- AP1S2 (adaptor related protein complex 1 subunit sigma 2)
- APOD (apolipoprotein D)
- ARPC1B (actin related protein 2/3 complex subunit 1B)
- ATP5PD (ATP synthase peripheral stalk subunit d)
- BCL2A1 (BCL2 related protein A1)
- CCNA2 (cyclin A2)
- CD320 (CD320 molecule)
- CDK5R1 (cyclin dependent kinase 5 regulatory subunit 1)
- CDKN1B (cyclin dependent kinase inhibitor 1B)
- CHL1 (cell adhesion molecule L1 like)
- CHPT1 (choline phosphotransferase 1)
- CYFIP2 (cytoplasmic FMR1 interacting protein 2)
- CYTL1 (cytokine like 1)
- DUSP6 (dual specificity phosphatase 6)
- FYN (FYN proto-oncogene, Src family tyrosine kinase)
- GATA3 (GATA binding protein 3)
- GTF3A (general transcription factor IIIA)
- HLF (HLF transcription factor, PAR bZIP family member)
- IFITM2 (interferon induced transmembrane protein 2)
- IGHM (immunoglobulin heavy constant mu)
- IGL (immunoglobulin lambda locus)
- IKZF1 (IKAROS family zinc finger 1)
- IMPDH2 (inosine monophosphate dehydrogenase 2)
- JADE2 (jade family PHD finger 2)
- JPT1 (Jupiter microtubule associated homolog 1)
- KRT5 (keratin 5)
- LGALS3 (galectin 3)
- LGALS3BP (galectin 3 binding protein)
- LOX (lysyl oxidase)
- LY6E (lymphocyte antigen 6 family member E)
- LYSET (lysosomal enzyme trafficking factor)
- MLANA (melan-A)
- MXRA7 (matrix remodeling associated 7)
- NPY (neuropeptide Y)
- OXTR (oxytocin receptor)
- PHLDA1 (pleckstrin homology like domain family A member 1)
- PLP1 (proteolipid protein 1)
- PMEL (premelanosome protein)
- RARRES1 (retinoic acid receptor responder 1)
- RGS4 (regulator of G protein signaling 4)
- RPL36 (ribosomal protein L36)
- S100A6 (S100 calcium binding protein A6)
- S100A7 (S100 calcium binding protein A7)
- S100A9 (S100 calcium binding protein A9)
- S100B (S100 calcium binding protein B)
- SAT1 (spermidine/spermine N1-acetyltransferase 1)
- SELL (selectin L)
- SEPTIN9 (septin 9)
- SLC2A3 (solute carrier family 2 member 3)
- SNCA (synuclein alpha)
- SNX10 (sorting nexin 10)
- SPARC (secreted protein acidic and cysteine rich)
- SRPX (sushi repeat containing protein X-linked)
- TCN1 (transcobalamin 1)
- TFAP2B (transcription factor AP-2 beta)
- TGFBR2 (transforming growth factor beta receptor 2)
- TM4SF1 (transmembrane 4 L six family member 1)
- TNC (tenascin C)
- TRBC1 (T cell receptor beta constant 1)
- TRIB2 (tribbles pseudokinase 2)
- TUBA1A (tubulin alpha 1a)
- TYR (tyrosinase)
- ZFP36L2 (ZFP36 like 2 zinc finger CCCH-type)
- ZMAT3 (zinc finger matrin-type 3)
